LJP007 A375 24H-sutent-3.33
Homo sapiens, Enrichr library LINCS L1000 Chem Pert

Set type: genes differentially expressed after treatment with a drug or compound
Resource: https://clue.io/

Up-regulated or higher (103):
ACBD3, ADCY1, ADD3, ADH5, ALOX5, ANK2, AREG, ASNS, ASS1, ATF3, BEX1, BEX3, BEX4, CBS, CCND2, CD24, CD55, CD99, CDH1, CFD, CHAC1, CITED2, CKB, COL1A1, CPD,
DAPK1, DCN, DDIT3, DEPTOR, DMAC2L, DSP, DST, DUOX2, ETS2, FAM117A, FBLN1, FGFR3, GDF15, GREB1, GREM1, GSTA4, HACD1, HGD, ID4, IDH1, IGHD, ITM2A, JAG1, KRT19, LMOD1,
LRRC17, LTBP1, LUM, MAGED1, MAN1A1, MDK, MEIS1, MMP12, MSRB2, MXRA5, NAV2, NCAM1, NEDD9, NFE2, NIBAN1, NID2, NPIPB3, NREP, OLFML3, PAEP, PDLIM5, PDZRN3, PEG3, PHGDH, PPM1H,
PSAT1, PYCR1, QPCT, RASGRP1, RHOBTB3, RNF128, RRP12, SCN3A, SH3YL1, SPINK1, SPINT1, SPON2, SST, STC2, SULF1, SUSD4, SVIL, TCEAL9, TFAP2A, TST, UCHL1, WARS1, WIPI1, WNK1, XPO7,
YPEL5, ZDHHC11, ZFPM2

Down-regulated or lower (67):
CYTL1 SYNCRIP PIP RPS6KA1 RPS11 RPL38 TRAF4 SLC39A8 SLC35F2 IQGAP1 MAP4K4 TCF3 KCNN4 SLC20A1 APOD AXL EPHA3 DDX39A TWF1 ALCAM SERPING1 SLC16A1 HSPD1 GRWD1 TCN1
TGFBI AGPAT5 SPTBN1 EIF4G1 DDX17 C7 CCND1 UAP1 UGCG CCDC86 MOK ACTR2 MAGEA6 CCT3 ILF3 CDC25A FOLR1 SPAG6 GSN ALDH1A3 KIF14 HOXA5 CTSZ KCTD12 BST2
RRAS2 HSPA8 AZGP1 TYMS HSP90AA1 CD59 EZR MAGEA3 SLC5A6 RARRES1 PLK2 PMP22 HEATR1 NOL3 HSPH1 HPRT1 TCTN1
